pridinol-2715
Homo sapiens, Harmonizome dataset CMAP Signatures of Differentially Expressed Genes for Small Molecules

Set type: small molecule perturbation
Association: gene-small molecule associations by differential expression of gene following small molecule perturbation
Measurement: gene expression by microarray

Increased expression (99):
PTCRA, SLC67A1-AS, DDX51, GGA2, LAMB4, DMTN, ADD2, ZER1, EXOG, LIG3, PRMT8, TGFBR3, GUK1, CACNA2D1, SLAMF8, PHF7, FGFR1, FBRS, HNF4A, KLF6, CEP41, DDAH2, NEBL, IDO1, IRF4,
PHLDB1, PRELID3A, CROCC, MPP3, BMP7, EXTL3, DUSP9, CACNB3, MTARC1, KIFC3, EDRF1, PADI4, CALM1, FAM76A, HSPA2, OR7E47P, ODAD2, CEACAM6, ANGPTL7, LLPH, SIGLEC7, PDPR, MMP14, PRX, POMT2,
BAZ2A, PLCG1, DPY19L1, FCAR, FCN2, KCNJ14, CTTN, CD59, AIF1, ETV7, INPP5J, ACSBG2, SIRT4, RASGRP2, ICA1, PHLDA3, CNIH3, NCR2, TBKBP1, OLFM1, BORCS6, PLCD1, USP29, CFAP410, RTEL1,
MS4A2, MAP6D1, AP2A2, SAFB, SERPINA5, PERP, MED25, B4GALT2, CDC42BPA, SIPA1L3, SPDEF, H6PD, PTPRF, KRT6B, TSPAN9, FUT7, SUGP1, ZFPL1, CRHR1, MYH14, OSBPL7, CDO1, NUPR1, BEGAIN

Decreased expression (96):
ABCA5 ACOX2 AFDN-DT AMH APOBEC3B ARMCX4 BMP15 C3orf18 CCDC71 CCRL2 CDK3 CEP295 CHST7 CLEC16A CORT CRYGC CTSV CYP7B1 DNAJC1 DPYS EHD3 ELOA2 FKBP5 FOSB FUT8
FZD6 GAS2 GPRIN2 GRPR GSTT1 GTF3C5 H1-4 H2AC13 H2AC8 H3C2 HDAC7 HDHD3 HP IDI2-AS1 IFNA14 IL12RB1 IL2 KDM8 KIAA0319L LHPP LIME1 LTC4S MBL1P MEP1B MLYCD
MTCP1 MTHFSD MTSS2 MYOZ3 NAG18 NAGPA NME8 NNAT NPFFR1 PACC1 PARG PCDH12 PCNX4 PDK4 PEX26 PGGHG PGGT1B PIPOX PKD2L2 POU5F1B PPDPF PREX2 PRF1 RAB13 RCAN3
RNF126P1 SCN10A SH3GLB2 SKIL SLC12A7 SLC5A5 SPATA1 SPTLC3 SULT1B1 SYNC TBL1Y TEAD3 THBS4 TIGD6 TPM3 TRPV6 TWSG1 UPB1 VNN2 ZNF197 ZNF276
